Organism: Homo sapiens
Source: Harmonizome dataset Carcinogenome Chemical Perturbation Carcinogenicity Signatures
Set type: small molecule perturbation
Association: gene-small molecule perturbation associations by differential expression of gene following small molecule perturbation
Measurement: gene expression by L1000 assay

Increased expression (34):
ABHD4 MAP7 HMOX1 CHMP6 TXNRD1 LCN2 HERC6 GPER1 ATP11B MLLT11 STK10 MINDY1 INPP4B ABCB6 P4HTM CSK SQSTM1 KCNK1 H2BC21 STIMATE EPHA3 GNAI1 KEAP1 TERT TIAM1
MYC ABL1 NR1H2 ABHD6 RRS1 RAB31 KLHL21 KLHL9 FOSL1

Decreased expression (18):
CCNB1, ST6GALNAC2, ZNF586, PCCB, IARS2, PCNA, C2CD5, CDC20, FAIM, CCNB2, GLOD4, ACOT9, HAT1, HSD17B11, YME1L1, GNAS, ID2, DNMT1

Gene set: CRCGN014_HEPG2_3H:K12
4-nitro-o-phenylenediamine 40.0 um perturbation at 3 h in HEPG2 (Carcinogenome)
